# CPC006 A549 6H-compound 58-88.8

Organism: Homo sapiens
Source: Enrichr library LINCS L1000 Chem Pert
Set type: genes differentially expressed after treatment with a drug or compound
Resource: https://clue.io/

Up-regulated or higher (29):
- ADCY2 (adenylate cyclase 2)
- ADH5 (alcohol dehydrogenase 5 (class III), chi polypeptide)
- ASRGL1 (asparaginase and isoaspartyl peptidase 1)
- BNIP3 (BCL2 interacting protein 3)
- BTF3P11 (basic transcription factor 3 pseudogene 11)
- CBLL1 (Cbl proto-oncogene like 1)
- CCDC92 (coiled-coil domain containing 92)
- CDH3 (cadherin 3)
- CEP76 (centrosomal protein 76)
- DKFZP434A062 (uncharacterized LOC26102)
- DPT (dermatopontin)
- DSG2 (desmoglein 2)
- ELK4 (ETS transcription factor ELK4)
- GPATCH1 (G-patch domain containing 1)
- HUS1 (HUS1 checkpoint clamp component)
- IL22RA1 (interleukin 22 receptor subunit alpha 1)
- JUN (Jun proto-oncogene, AP-1 transcription factor subunit)
- NAXD (NAD(P)HX dehydratase)
- NOLC1 (nucleolar and coiled-body phosphoprotein 1)
- NPHS1 (NPHS1 adhesion molecule, nephrin)
- NPY (neuropeptide Y)
- NQO2 (N-ribosyldihydronicotinamide:quinone dehydrogenase 2)
- PRPF18 (pre-mRNA processing factor 18)
- SLC5A6 (solute carrier family 5 member 6)
- TBC1D1 (TBC1 domain family member 1)
- TRIM13 (tripartite motif containing 13)
- UBQLN2 (ubiquilin 2)
- WASHC3 (WASH complex subunit 3)
- ZNF33B (zinc finger protein 33B)

Down-regulated or lower (19):
AGPAT4, ALDOA, CCND3, CLEC1B, COL8A1, CSGALNACT2, CUL4B, DCAF8, DHRS2, EIF4A1, ENSA, EXOSC5, FKBP1A, FMO2, HHEX, ITCH, LYRM1, RAB11B, RENBP
